# CPC009 MCF7 6H-BRD-K55722623-10.0

Organism: Homo sapiens
Source: Enrichr library LINCS L1000 Chem Pert
Set type: genes differentially expressed after treatment with a drug or compound
Resource: https://clue.io/

Up-regulated or higher (90):
AASS, ABCA5, ADAM17, ADH5, AKAP8L, AKAP9, ALDOB, AMT, AMZ2, ANKRA2, ANKRD12, APOA1, APOE, ARID1A, ATP6V0A1, ATP6V1E1, ATRX, B3GALT1, BCAN, BNC2, BRD3OS, BTD, C11ORF48, C6orf62, CACNA1D,
CASKIN2, CBLB, CCDC25, CCL25, CD81, CDC40, CDHR1, CDKN2A, CEP76, CLN3, CRY2, CYLD, CYP2W1, DICER1, EFCAB11, ELAC2, EP300, EPAS1, EPHA2, ERG, ERGIC3, ERLIN1, GARRE1, GATA3, GMFB,
GNS, HNF4G, HNRNPH2, HSP90B1, HSPG2, HSPH1, IGHM, KLHL21, LOXL1, MAP2K2, MELK, NALF1, OGFOD2, PKP3, PLXDC1, PLXNA1, PODXL, PRCP, PRR5, PTK2B, RAD50, REG1CP, RETREG2, RFPL2, RFX1,
RIMS2, RITA1, SH3BP5, SIKE1, SLC22A1, SLC30A10, SLC3A2, SPPL2B, SQLE, SSTR3, SYNGR3, TMEM258, UBQLN2, WASHC3, ZNF586

Down-regulated or lower (64):
ENPP1 ATP2A3 ARID5B ZNF83 CD24 LPCAT4 PPIA PPP1R17 DIPK2B ATP5PO CCDC40 PHC1 HSPA1A CDC14B SPAG7 OCM2 TNFRSF4 HAX1 TP53BP1 CEP164 CD3G NSG1 ALDOC GNPAT APBB2
ATP9A LSR PTPN21 ZNF862 ZNF821 CLEC1B ITGA2B HBB ALDOA EID1 BABAM2 GAR1 FMO2 ELK4 PDE4DIP DSP PLEKHH3 NUP188 ARL6IP4 TMEM230 CERS4 ALDH9A1 HESX1 HLA-DRA COPB2
PPFIBP2 CLIC4 ADD3 C1D EGFR COCH CALM1 CNOT4 EIF1AX JADE2 CCDC33 PPP2R5B RAB3GAP2 DCP1A
